Organism: Homo sapiens
Source: Harmonizome dataset CMAP Signatures of Differentially Expressed Genes for Small Molecules
Set type: small molecule perturbation
Association: gene-small molecule associations by differential expression of gene following small molecule perturbation
Measurement: gene expression by microarray

Increased expression (100):
ABCG1, ABHD17B, ABHD6, ABTB2, ADM, ADRB2, AGFG2, AKR7A3, ANGPTL4, AQP3, ARG2, ASMTL, AVPI1, BAIAP2, BAMBI, BEX1, BIRC3, BMAL1, BMP6, CCN1, CCN2, CD55, CDKN1A, CEP112, CFAP69,
CHAC1, CORO1A, CPA4, CPD, CPM, CRISPLD2, CRYBG2, CTH, DDIT4, DENND3, DHRS2, DNAJB1, DNAJC12, DUSP1, DUSP10, DUSP5, EFNB2, EGR2, EPHA4, EPPK1, FABP4, FLRT3, GCDH, GEM, GFPT2,
GLS, GMCL1, GPRC5A, GTF2B, HBEGF, HMOX1, HOXA1, IL11, IL1RAP, INSIG1, IRF6, KCNJ2, KIAA0930, LIFR, LMCD1, LPIN1, MERTK, MMP1, MSX2, NEAT1, NEDD9, NEU1, NR4A1, OASL, PELI1,
PER1, PEX1, PI4K2A, PTPN1, RAB11FIP1, RAI2, RETREG1, RGL1, RGS4, RHOB, SERPINI1, SLC30A1, SLC31A2, ST3GAL5, STC1, SYT1, SYTL2, TJP3, TMEM47, TRAFD1, TRIM62, TUBB2B, TUFT1, ZFP36, ZNF783

Decreased expression (100):
- ADNP (activity dependent neuroprotector homeobox)
- AP1G2 (adaptor related protein complex 1 subunit gamma 2)
- BCAR3 (BCAR3 adaptor protein, NSP family member)
- BCL7A (BAF chromatin remodeling complex subunit BCL7A)
- BMI1 (BMI1 proto-oncogene, polycomb ring finger)
- C3orf18 (chromosome 3 open reading frame 18)
- CASD1 (CAS1 domain sialic acid O acetyltransferase 1)
- CBR3 (carbonyl reductase 3)
- CENPA (centromere protein A)
- CLCF1 (cardiotrophin like cytokine factor 1)
- CTCF (CCCTC-binding factor)
- CTDSP1 (CTD small phosphatase 1)
- CUL1 (cullin 1)
- DCTN4 (dynactin subunit 4)
- DENND1B (DENN domain containing 1B)
- DEPDC1 (DEP domain containing 1)
- DSN1 (DSN1 component of MIS12 kinetochore complex)
- DUSP4 (dual specificity phosphatase 4)
- E2F8 (E2F transcription factor 8)
- FADD (Fas associated via death domain)
- FAIM (Fas apoptotic inhibitory molecule)
- FAM169A (family with sequence similarity 169 member A)
- FJX1 (four-jointed box kinase 1)
- FOSL1 (FOS like 1, AP-1 transcription factor subunit)
- FOXA1 (forkhead box A1)
- FST (follistatin)
- GUCY1A1 (guanylate cyclase 1 soluble subunit alpha 1)
- HAS2 (hyaluronan synthase 2)
- HMGA2 (high mobility group AT-hook 2)
- HMGXB4 (HMG-box containing 4)
- HOOK1 (hook microtubule tethering protein 1)
- HSPB8 (heat shock protein family B (small) member 8)
- IL33 (interleukin 33)
- IL4R (interleukin 4 receptor)
- INHBB (inhibin subunit beta B)
- IRS1 (insulin receptor substrate 1)
- KAT6B (lysine acetyltransferase 6B)
- KEAP1 (kelch like ECH associated protein 1)
- LMNB1 (lamin B1)
- LPAR1 (lysophosphatidic acid receptor 1)
- LRIF1 (ligand dependent nuclear receptor interacting factor 1)
- LUC7L2 (LUC7 like 2, pre-mRNA splicing factor)
- MACROH2A2 (macroH2A.2 histone)
- MANSC1 (MANSC domain containing 1)
- MCM9 (minichromosome maintenance 9 homologous recombination repair factor)
- MEPCE (methylphosphate capping enzyme)
- METTL4 (methyltransferase 4, N6-adenosine)
- MEX3C (mex-3 RNA binding family member C)
- NDC80 (NDC80 kinetochore complex component)
- NHEJ1 (non-homologous end joining factor 1)
- NRIP1 (nuclear receptor interacting protein 1)
- NSD1 (nuclear receptor binding SET domain protein 1)
- NUP62 (nucleoporin 62)
- NUPR1 (nuclear protein 1, transcriptional regulator)
- PALMD (palmdelphin)
- PCNT (pericentrin)
- PLPP3 (phospholipid phosphatase 3)
- PPAN (peter pan homolog)
- PRKRIP1 (PRKR interacting protein 1)
- PSMD7 (proteasome 26S subunit, non-ATPase 7)
- PTPN9 (protein tyrosine phosphatase non-receptor type 9)
- RBM23 (RNA binding motif protein 23)
- RIN2 (Ras and Rab interactor 2)
- RIPPLY3 (ripply transcriptional repressor 3)
- SCAF8 (SR-related CTD associated factor 8)
- SERPINH1 (serpin family H member 1)
- SETD1B (SET domain containing 1B, histone lysine methyltransferase)
- SETMAR (SET and mariner transposase domain methyltransferase)
- SH2D4A (SH2 domain containing 4A)
- SIDT1 (SID1 transmembrane family member 1)
- SIM2 (SIM bHLH transcription factor 2)
- SLC25A15 (solute carrier family 25 member 15)
- SMAGP (small cell adhesion glycoprotein)
- SMPDL3A (sphingomyelin phosphodiesterase acid like 3A)
- SNX5 (sorting nexin 5)
- SPRY2 (sprouty RTK signaling antagonist 2)
- SREK1 (splicing regulatory glutamic acid and lysine rich protein 1)
- SRSF4 (serine and arginine rich splicing factor 4)
- SUV39H1 (SUV39H1 histone lysine methyltransferase)
- TARBP2 (TARBP2 subunit of RISC loading complex)
- TCERG1 (transcription elongation regulator 1)
- TEX264 (testis expressed 264, ER-phagy receptor)
- TGFB1I1 (transforming growth factor beta 1 induced transcript 1)
- TLCD3A (TLC domain containing 3A)
- TOE1 (target of EGR1, exonuclease)
- TRIB3 (tribbles pseudokinase 3)
- TRIM8 (tripartite motif containing 8)
- TRMT11 (tRNA methyltransferase 11)
- TSSC4 (tumor suppressing subtransferable candidate 4)
- TWF2 (twinfilin actin binding protein 2)
- VEGFC (vascular endothelial growth factor C)
- XBP1 (X-box binding protein 1)
- ZBED8 (zinc finger BED-type containing 8)
- ZBTB44 (zinc finger and BTB domain containing 44)
- ZC3H4 (zinc finger CCCH-type containing 4)
- ZNF165 (zinc finger protein 165)
- ZNF248 (zinc finger protein 248)
- ZNF32 (zinc finger protein 32)
- ZNF692 (zinc finger protein 692)
- ZZZ3 (zinc finger ZZ-type containing 3)

Gene set: trichostatin A-7077
